CRCGN015_MCF10A_48H:P13
Homo sapiens, Harmonizome dataset Carcinogenome Chemical Perturbation Carcinogenicity Signatures

uracil mustard 101.42 um perturbation at 48 h in MCF10A (Carcinogenome)

Set type: small molecule perturbation
Association: gene-small molecule perturbation associations by differential expression of gene following small molecule perturbation
Measurement: gene expression by L1000 assay

Increased expression (1000):
CDPF1, IL4R, LUM, FCHO1, NOL3, OSBPL2, CSRNP2, IRF9, H2BC21, SARS1, GDI1, PRSS23, PHF21A, QSOX1, KATNIP, CRELD1, COL3A1, NIT1, B3GAT1, HECTD3, SOCS2, INPP1, UBE2L6, WNT7A, THBS3,
WDR26, CHAC1, CCL3L3, WDR7, CRHBP, ST18, TMEM39A, TNFRSF6B, PPOX, ZC3H12A, PLXNB2, FDXR, CACNB3, IFNAR1, P4HTM, LIN37, CCL11, RIPOR2, E4F1, DCN, TNFSF9, PDZD7, SUSD4, PTGER2, CYP39A1,
CFAP69, CYP11B2, ZNF79, HAO1, YEATS2, SULF1, SLC35E2B, DACH1, APOBR, ZFP36, KDM6B, HBA1, EPHA2, HAGH, CYP2J2, MYH4, RGL2, MMAB, MAPK7, DLK1, NVL, TBC1D8B, CRYBA2, KIF1A, MUC1,
PIK3CA, ENO3, RNF186, AEN, IER5, KAT2B, CELA2B, COL9A2, PNKP, CNNM2, CCR3, SARM1, ADH1A, HSF4, SLC38A4, SSTR2, MSI1, RBPJ, CAMTA1, PCK2, INA, MRNIP, WASHC5, LRRN2, RPAP1,
PRSS50, WIF1, SUPV3L1, EHD3, KIAA0319, ACTL6B, CYP2E1, EXOC6B, LOC102724560, IL23A, HLA-DRB1, SLC2A10, B3GNT3, ENAH, CCL4, CNGA1, SDC4, CRY2, BCOR, SPSB3, SLC15A3, RFX3, ARFGAP1, DENND2A, LOC124900388,
THBS2, BRS3, ARHGEF7, MXI1, TCF15, B4GALT3, ZNG1A, MOSPD1, DENND4B, IFI27, CLDN16, ICAM1, JCAD, LPA, SCN3B, BAAT, ANGPTL3, KATNBL1, GLT8D2, ZNF804A, TBKBP1, JMJD4, PITX3, NMNAT2, LY6G6F-LY6G6D,
ULK1, RADX, FAU, TTC17, PLA2G4C, ICAM5, UNC13A, CNPY4, SLC30A4, PACS2, PELI1, SLC14A1, GSTM3, PTPRU, LUC7L, CLIP3, ZC2HC1A, EIF2B4, H1-2, FMO3, MXRA5, CRYGB, ZNF671, NFATC4, CLK3,
CAPN1, ACVR2A, CYB5R2, DDB2, LRRC32, IQSEC2, SPON1, PLPPR4, IRAK3, DAGLA, DUSP11, REC8, CPEB3, BCORL1, GFPT1, CPNE7, SS18L1, BBC3, SMUG1, KIF21B, SNAI1, ARMCX4, KLK1, UBE2Q1, P4HA1,
C8B, CELSR3, FUT1, CCDC181, SEC14L5, RCL1, PNOC, PDXDC1, ZMIZ1, RNF25, OPTN, ZNF257, IL1B, ELAVL3, ABCA6, PCDHB8, TNFAIP8L2-SCNM1, PDGFRB, TRIB1, ITIH1, DHX57, TOMM34, ZBTB48, ELMO1, BAHD1,
TOX3, ZNF606, AIPL1, FICD, IL10, MTERF4, TRIM62, LRRK1, GTPBP2, RASL10A, CALCOCO1, NXPH4, HLA-DRA, NAGK, MBL2, RBM4B, GARS1, MAP3K8, MYO16, MAPK8IP1, ANO2, CLCA4, CAMK1D, RNF43, SIRT4,
WHRN, ASB1, CHRM2, KCNMB4, MYOD1, TMEM94, SLCO3A1, ATOH1, PLPPR1, NTN3, TAS2R10, MAP3K11, SLCO4A1, DHX16, DENND4A, ZNF692, SLC8A2, CSDC2, MAT1A, ZNF232, UPK1A, WNT6, PEX11A, RNF128, PTPRN,
HOXA3, NR5A1, LECT2, SEPTIN4, VSIG2, CCP110, TRPV5, VPS16, HAND2, SRPK3, SGPP2, TTPA, ZNF613, ALAS1, VPS41, SYT12, KRT24, BRD9, PDE6A, SH3GL2, SCGB1D2, ACVR2B, ULBP1, TM7SF2, B3GALT2,
DAAM2, TP53I3, CD70, PLIN2, VPS37C, SLC22A17, AKR1C4, SLC6A1, CAMTA2, CARD14, INSL5, KIAA0408, BARX1, BSN, RUNX1T1, PON1, ITIH4, SLC9A8, PYHIN1, NACAD, ATG2A, PRR14, SYP, MAP2K1, CCL27,
ILKAP, UGDH, KRTAP5-3, PLGLB2, CDC34, ANGPTL4, SLC35G2, SLC18A3, TPP2, TMC7, ADAM2, ACTN3, RAPGEF3, MYO15A, MUC2, KCNS3, IGF2BP2, BCL2L2, COLEC10, COPG1, CXXC4, ITSN2, LHB, HTR1B, LUZP2,
TTC33, PRH1-TAS2R14, ZNF821, PIK3R5, USP25, AHR, NPHP1, MMP3, NHERF2, MPPED1, CYP3A7-CYP3A51P, WNT2B, NGF, SCGB2A1, RGL4, DIPK1A, GTF2B, CTSK, SLC34A1, CDK5RAP1, BICRA, ZNF667, STX4, ITGA1, PARP6,
OR1D2, SLC22A1, CSN1S1, SV2A, PCDHB6, KHDC4, DYRK4, NCF2, ZNF506, IFNW1, STMN2, PON3, HOXB8, RIC3, DUSP28, BRINP1, MAG, MSTN, MMP2, ZSWIM8, TDRKH, KLF11, ONECUT1, GALNT8, GFM1,
CD74, CLDN7, SLC39A2, P3H3, DGKB, TMPRSS6, ZFPM2, H2AC19, EPS8L1, APBB3, CASP9, BCL9, ASS1, PRKAA2, SLITRK2, KIF26B, RECK, RHBDL1, ANKRD46, MTUS2, MYCL, ELL, HUNK, CYP11B1, LRRC8B,
PALM, CACNA1C, IFNGR2, OR2J3, PTPRT, GPR162, SLC17A6, SSPN, TNF, FGF18, H2AC6, TCP11, PDE6H, NTHL1, POU2F3, IL1R1, LDOC1, SMPDL3B, CLEC4M, RUSC2, ETV7, APLP1, VPS39, SPOCK3, MADD,
OLFML2A, IFIH1, DKK3, FAM90A1, AICDA, PID1, GOLGA8N, INSM1, NRDE2, CELF3, OTC, GRIK4, SIN3B, FEZF2, ZNF287, ACOT8, RASA2, CA7, RAVER2, RAPSN, ST8SIA3, TRNAU1AP, ANXA4, CAB39L, IFT54,
H2BC11, BCAT2, FBXL8, PPP1R14D, EPHB1, MYF5, ARAP1, IRF7, GRIN2A, PTGS2, OPN1MW3, OTUD7B, SIGLEC8, APBB1, CNKSR1, ABHD8, UGT2B15, ADAP1, SCN9A, CSNK1E, WDR13, UGT2B4, TUT4, SYT17, GPR132,
HERPUD1, WRNIP1, IFI6, CLDN9, NDUFAF5, FAM193B, AGAP4, PRKCE, HAPLN2, AMPD2, AADAC, ZNF514, DYNC2I1, KIF13A, PTP4A3, FFAR3, GPR63, KLK14, PTK2B, MS4A12, TRPV2, ADAM8, AQP8, TRPM2, UGT2A1,
CDX2, CDK3, ST3GAL5, KCNK12, PHF1, CARD9, APOF, CPLX3, WSCD1, FCN2, NKX2-1, NR3C2, OR1A2, IL5, HNRNPC, BHLHE41, KIF3C, ARID4B, TRIM13, PTPRS, NOMO3, NR2F1, SEZ6L2, FAM114A1, AFM,
PTGDR2, CNPY3-GNMT, PRSS22, STYK1, LRAT, RASAL1, STAU2, KCNB2, F13B, FIG4, TRPC4, RTEL1, FSHB, SCPEP1, LRRC8D, LOC102725023, GHRH, H2BC17, MEF2B, CSGALNACT2, MMP24OS, PRR16, YIPF4, FARP1, PAFAH2,
EFCC1, TMEM8B, GSE1, MSANTD3-TMEFF1, SH3BP5, EZH1, ZNF358, ZNF350, TRAP1, ZC2HC1C, PLA2G2F, ATF3, LY6G6C, PTGIR, IL1RAPL1, OR1E1, MAFG, TENT4A, PCDH17, PIK3R2, OPRK1, IRGQ, GPR32, MGAT4C, AMIGO2,
FHL2, AMN, LRRC49, H2AP, CFHR3, TAGLN3, OR10H3, GABRG3, BSDC1, ASXL3, STEEP1, GBA1, PSKH1, POLM, REG1B, GALNT14, EGF, GFRA4, UCP1, IRF3, PCDHA3, AQP9, GPRIN2, POU1F1, PICK1,
FAAP20, GDPD3, NRXN2, TMEM184B, NT5DC3, ARC, ADRM1, MROH7, ARHGAP44, AANAT, SF3B2, SST, SCGB2A2, CDH22, OR10H1, CDC42EP2, SPANXB1, SPTBN5, DNAI4, PACS1, FETUB, PTPRK, IL33R, CELA2A, PCDHGA5,
ACADVL, COLQ, PTAFR, ABAT, SLC38A2, PLK3, SCN3A, AMELX, CPSF7, APOL1, MPHOSPH10, SLC18A1, RASSF2, ARSA, PFDN2, PLEKHM1, BTG4, KCND2, SLC2A4, TAS2R8, IL13, RPS6KA2, ASPN, MAP6D1, VPS33A,
KDM6A, CDK5RAP3, CDR2L, TTC9, ZNF157, ROBO3, GHRHR, ART4, CD86, MRM1, ACVRL1, ZFAND3, KDM4C, CORT, DDAH1, GSDMB, LMF1, TGFB3, POMC, SNED1, FLT1, TLL2, GABRA3, DPYS, NFASC,
CUL3, AP3B2, CHRNG, ARL4C, CALY, B3GALT4, GCM2, TBX21, TTC4, FAM246A, IL12B, HSD17B14, FAT1, CAND2, RRH, TMEM41B, HYOU1, MS4A2, MN1, KNL1, EMX1, CRMP1, PTPN1, PCDHA10, MAGEC3,
ATRNL1, ZNF214, MTM1, TLE4, ARMC9, STON1-GTF2A1L, VCY1B, HCN4, EFR3B, GRM5, LHX3, CSAD, OR7A10, HERC2, ISYNA1, KRTAP9-9, CCDC87, TPSAB1, NHLH1, BACE1, INHBE, ACTA2, GYS2, PPME1, ZCCHC2,
IFT70A, C5AR1, CDH9, PARM1, RHBDF1, TIGD6, CDC50B, LRRTM4, FSTL4, JMJD6, CPNE2, GNGT1, GPR15, KRTAP1-3, JCHAIN, PPP1R3C, SBSPON, PACC1, OSGIN1, ZMIZ2, FABP6, CLDN14, PLCH2, CDHR1, LEFTY1,
PAPOLG, TBK1, SPINT1, PRKX, DZANK1, TRIM45, PTGDR, IQSEC3, PPP1R16B, CFP, DRD5, DEGS1, ACSM1, PLEKHM2, KCNMB3, PEX5L, FGGY, COL6A3, ZNF701, SESN1, TRMT1L, SEC24C, KRTAP1-1, HOXB1, ZNF248,
AP3S1, HOXB5, ZBTB22, BAIAP3, RUFY1, TRPC6, TBC1D17, TRPV6, COL5A2, BMP5, ADAMTSL4, FARP2, TRIM49B, PARP8, SHC3, OR11A1, PRTN3, PRSS3, OR2F1, SIPA1L3, BCL11A, KIR2DS2, CFHR2, CALML3, HSPBAP1,
TSPAN12, TNFSF11, SORCS3, SCN4A, ATOSB, NOX4, ADAM29, CRLF2, IKZF3, G6PC1, TSC2, ZNF423, DCAF8, NOX1, TMCC2, CAPN11, DCX, RGPD1, GNAT1, ATP8B3, NPVF, GUCA2A, N4BP3, VASH1, AJAP1,
WBP2, TRMT13, PEA15, SUPT5H, UGT2B17, KIR2DS4, TELO2, CCN6, ESRP2, INSRR, ASCL2, NGFR, MYD88, PAMR1, RMC1, TSC22D2, OLFML1, ALX3, UNC93A, SAMSN1, TSHB, CMC4, KCND1, RUNDC3A, CSF3R,
TRAK2, ZNF668, PLXNB3, HSPA2, RHCE, ZNF80, NPBWR2, GON4L, ADAMTS5, LIMD2, RNF40, GPR17, IGFBP3, KLRF1, PDE4A, NXPE4, RAB6B, ATP6V1G2, OR1G1, HBZ, POU6F2, NOS1AP, DOC2B, ZFHX3, APCS,
AMOT, DEDD, ADAMTSL2, GNRHR, SHOX, A1CF, ABCB11, TRIM36, GNAT3, XCR1, PATJ, HTRA2, FBXO41, ARMCX5-GPRASP2, MOCS1, SLC7A4, CALCR, COL19A1, SPINK4, RNASE1, IL11, CEL, KIF5C, DTX4, PLG,
NOTCH1, ABL2, PCDHA9, GNB3, UBQLN3, ELMO2, NXF3, GDF15, SAGE1, NAA60, PAX8, KLF9, SERPING1, CNKSR3, CCDC121, ABCC8, CYP17A1, OPLAH, WNT10B, KLRC4, CDH6, SLC6A12, THY1, CCL7, MMP27,
IL24, CFHR5, GREM1, MAPK8IP3, FGR, SUGCT, ZNF674, TMEM156, ZNF768, SQSTM1, MLLT3, SOX5, RBM41, RBM15B, LRIG2, HINFP, POFUT2, SBDS, DDX27, UCN, ACSL6, SLC50A1, OR2B2, HLX, KCNQ1,
CES3, DNAJC6, BMP3, PER3, EPHA7, HGFAC, EXOC3, PCDH11X, DNAH2, SLC6A16, RWDD2A, SERPINB10, VAMP1, CA5A, CA1, METTL25B, ADGRB2, ST3GAL1, BECN1, MTMR10, KCTD13, NCF1, SZT2, DDX41, SLIT3

Decreased expression (581):
CCNB2, KIF14, ANXA3, TTK, PCNA, PLK1, CCNA2, DLGAP5, KIF20A, KIF23, CDK1, HEATR1, SPC25, CDC20, POLE2, LDHD, PBK, SLC35F2, ASPM, HMMR, MCUR1, CENPN, KIF11, TOP2A, MAD2L1,
BIRC5, NUSAP1, ELOVL6, BCAP29, HEBP1, SLC25A46, RACGAP1, MSMO1, DNM1L, TPX2, PCBD1, PCLAF, GCSH, MKI67, GINS2, RSU1, TIPIN, NEK2, DTL, CENPA, STMN1, HJURP, LDHB, GCNT1, CDKN3,
PRC1, SHCBP1, GTF2A2, DBF4, CDCA3, ITGAE, KIF18A, CENPU, MRPS2, DEPDC1, TMEM168, LYSET, MCM5, CPAP, GTPBP8, S100A8, DNAJC9, EZH2, PAFAH1B3, TIMM9, CDC25B, GUF1, NUP37, SNX7, PSMG2,
CAV2, HDDC2, YARS2, EXO1, CHPT1, POLA1, MELK, PSMG1, VDAC3, APOO, CHEK1, DCK, S100B, TACC3, ERCC6L, CEP55, MCM10, WDR82, NCAPG2, CKAP2, NDC80, NSMAF, EEIG1, TDP1, AFG3L2,
FANCI, ABCE1, SH3D19, HACD3, MRPL12, SLC25A5, PSMA3, RXYLT1, SUV39H1, CKS2, NPR2, UNG, PPP6C, MCM6, MTHFD1, MRPS18B, ASF1B, CRTAP, NUDT15, LAMB1, MRPS7, SMC4, MAK16, CENPM, ATAD2,
MRPL42, PRKAG1, TAF9B, BANF1, LTF, RTCB, PTTG1, LSM1, PPID, RMND1, FOXC1, ANP32E, NIP7, ATP5MF, CDC25C, ECHDC1, SLC25A40, ANKRD40, CDK7, RNMT, TMEM38B, ADRB2, RRM1, ZWILCH, ECT2,
RUVBL1, IL18, CEP76, ACTR6, DUS4L, CDCA4, LSM7, PPP1R8, ORC6, HMGB2, RFC2, PUF60, UQCRFS1, TECR, UQCR10, HMGB1, RNF167, FBXO5, TMX1, ATP5MC3, COQ2, FBXO7, VRK1, NCAPG, MAPKAP1,
CPVL, CLIC4, YAP1, MOCS2, NUBP2, SEH1L, PTGES3, COQ3, ADI1, EHBP1, TNNC1, SPAG5, ANAPC15, ARPP19, RMI1, GPN3, RPP40, GTSE1, MRPL39, PDSS1, PALS1, MRPS16, COL9A3, SACS, TIMM13,
UCHL5, SUMF2, LSM4, TRIM28, KIF4A, UTP20, HNRNPF, TAC4, PLPBP, BCLAF1, ZBTB24, DHFR, COMMD8, CLN5, KPNA2, GMDS, NUP54, FEN1, SLC16A7, KAT7, TMEM14B, AKT1, SUB1, CD320, OIP5,
NLRP2B, METTL18, LANCL2, POLE3, DNMT3B, SLC41A3, C1QBP, DMAC2L, IMPA2, SDHAF3, SDHD, CDC45, BLM, MYC, EXOC5, RBBP8, MAPK9, DCPS, SPPL2A, NDUFA8, DPM2, CENPS-CORT, NDUFAF4, MCM9, TOMM22,
BIRC2, GPD2, POMK, SHMT1, YEATS4, THAP1, STOML2, UBE2L3, CD2, TEFM, TMPO, ALG9, CCT6A, MNS1, NMD3, URM1, FASTKD5, STX17, LIMA1, EYA4, NAE1, ANP32B, LBR, PYGL, RFC3,
HADH, MCRS1, EMC8, EXOSC8, HSPD1, DHCR7, NELFB, SEMA4D, CLN6, TGFBR2, DKK1, ERP29, GET3, CISD1, NCAPH, MPHOSPH9, PUS7, HACD2, DBR1, ASH2L, MRS2, PSMD10, UBE2C, TXNDC9, PTPN11,
GLUL, SCD, FCMR, ZWINT, ALDH18A1, ENDOG, PLAC8, ABHD2, LARS1, POP5, RPL35, TMEM267, EEF2, TPM4, DDHD2, ASDURF, WWTR1, ALG5, LOC112694756, SRSF3, NPM3, CMC2, ERH, HPRT1, CORO1C,
UBE2S, STOM, FRAT2, GATC, HTD2, USP14, ICE2, TRIP6, NPM1, AURKA, GTF3C4, SETMAR, HOXA7, NUBPL, ALG3, NEIL3, H2AZ1, USP1, NHERF1, RBBP7, RPS5, RPS27A, CASP7, RHOH, METTL8,
PSMD8, NUDT21, CRLF3, CD58, NCOA4, MAP3K4, SCAND1, AP5S1, SNRPA, ETFB, LYRM4, SLC35A5, UQCRC2, ITGA6, CCNB1, MICA, POLR2B, TMOD3, LANCL1, ACO2, RTRAF, NUCKS1, LRBA, TWF1, MTUS1,
NRN1, NCBP2, VCP, PLK4, APRT, CLPX, SIGMAR1, STIL, GNB5, MRPS33, SLIRP, THOC7, DDX54, MCM3, BICD2, TOMM6, NNT, DHX29, MPPE1, TRMT2B, GTF2H5, HOXA10, TRIP13, SNRPD3, SPDL1,
LDHA, PAXIP1, CCDC59, GRB14, PNPLA3, ZSCAN5A, PDCD2, ATP5PO, CDK4, ZMYND11, ASCC3, EIF4EBP1, CSK, RETSAT, SLC46A3, PEBP1, COX5A, AK4, DOLK, LGALSL, RPL6, PDHA1, IPO5, OXCT1, MYZAP,
KPNA3, RIOK2, RAB4A, SERPINA3, NME4, KRT10, SNAPC1, ACSL1, MGST3, FAM174C, ATG5, LPGAT1, TUBB, RRM2, CBLL1, AAAS, AGPAT5, UTRN, YIPF5, VTA1, ATP5F1A, ALDH3A1, MTPAP, SCYL2, TUBA1B,
G3BP1, SPA17, PTBP1, MRPS27, ENOPH1, FKBP3, DLAT, PISD, ABCB7, WDR43, MRPL3, VANGL1, MICU2, PHB1, B2M, HOXC6, INPP4B, BCL7B, ATP5PD, GTPBP6, GTF3C3, CENPF, SEC11A, TMEM14A, ZNF207,
HNRNPAB, ATP5PF, ATP1A4, ALG8, FIRRM, BMAL1, B4GAT1, RBMS1, IPO7, KIAA0586, RPS15A, S100A9, SIRPG, RPL26L1, NOLC1, CBR3, BRF2, WDHD1, NDUFB1, AP5M1, TEX264, PSMD9, CENPI, ACP6, EIF4B,
COX16, TMBIM4, CS, CD164, SUZ12, INTS9, THEM6, MPZL1, DPY19L4, NPY5R, JPT1, HOXA1, EIF3I, MUL1, OAZ1, GSTO1, ELAVL1, BAG4, CRY1, ARPC5L, TM9SF1, MRPL23, TSKU, PCDHB16, TIMM23,
NDUFB3, MTMR2, ATP5MC1, DAZAP1, REST, BARD1, SAMM50, SNRPB2, BUD23, PHYH, TWF2, LYRM2, CSTF3, ERLIN1, SMARCD2, INSIG1, S100A2, COL17A1, DSN1, SPTLC1, SNRPD2, LPP, DHRS11, MED4, RPS27,
UBXN8, PIK3R1, VRK2, CDCA8, CGGBP1, TMEM230, UTP3, RPP30, PMPCA, RESF1, ZNF551, CHURC1-FNTB, TFDP1, SET, NDUFAF1, CYP51A1, PRMT1, ANGPT1, PARP1, SLC26A2, SNRPB, NDUFB6, PRB4, SYNCRIP, MTCH2,
SFRP1, ZDHHC6, SYNJ2BP, SEC23A, SPRR1B, FOXM1
